Set: CPC006 PC3 6H-cot-10b-44.4
Species: Homo sapiens
Database: Enrichr library LINCS L1000 Chem Pert
Set type: genes differentially expressed after treatment with a drug or compound
Resource: https://clue.io/

Up-regulated or higher (115):
ZWILCH, AKR1C3, ACKR4, KRT84, CALM1, NFATC3, DMWD, IFT81, NRXN2, C2CD5, RAD51C, C1QA, KCNMA1, SLC14A2, CCND2, ADRA2B, AMPH, SDHB, RNF167, MIR9-1HG, AGPAT1, IFNGR1, LUM, DNMT3L, PLCE1,
ARMC1, UBE2C, CCL25, ERG, EDEM3, ATP11A, CD244, AP2S1, IDH2, NALF2, PCLAF, BCL10, MNAT1, CFH, FAIM, ANGPT2, CTBP2, GLO1, GRTP1, GABRB3, PAX4, APOE, RIPOR1, NPHP4, EBF2,
PAX8, ARL4C, SMIM7, ADCYAP1, ZSWIM1, CYP51A1, ALDH18A1, NOS3, CEP76, TGFB2, CPD, HNF4G, RAP1GAP, NR2E3, AK2, JUN, ADH5, GPR107, AKR1B1, SATB2, HSPB6, BTN2A1, ALG8, ZWINT, CDH9,
CLCN5, AGO2, TBC1D1, G3BP2, APPBP2, EMC7, SYK, DDX28, TAF4, BCKDK, DKC1, PRDX1, FAM131B, LMF2, ANP32A, TRIM13, PGRMC1, DCAF11, EPOR, ASCL1, KCND3, BABAM2, ATP5F1D, CCND3, GTF2H2B,
ODAD2, ABR, CDH3, CLCN6, F3, LAP3, CYP2W1, JPT2, PVR, CBLL1, PHKB, FBXL12, ARID5B, KHSRP, C5

Down-regulated or lower (139):
- KDSR (3-ketodihydrosphingosine reductase)
- BBS4 (Bardet-Biedl syndrome 4)
- ADAR (adenosine deaminase RNA specific)
- CHIC2 (cysteine rich hydrophobic domain 2)
- SKIC2 (SKI2 subunit of superkiller complex)
- CPSF1 (cleavage and polyadenylation specific factor 1)
- ADCY1 (adenylate cyclase 1)
- ADCK2 (aarF domain containing kinase 2)
- TLCD3A (TLC domain containing 3A)
- ZNF365 (zinc finger protein 365)
- CHST3 (carbohydrate sulfotransferase 3)
- RNH1 (ribonuclease/angiogenin inhibitor 1)
- SEC61A2 (SEC61 translocon subunit alpha 2)
- TP53BP1 (tumor protein p53 binding protein 1)
- EXOSC2 (exosome component 2)
- ATXN7L1 (ataxin 7 like 1)
- CD47 (CD47 molecule)
- DAB1 (DAB adaptor protein 1)
- CDC16 (cell division cycle 16)
- DAXX (death domain associated protein)
- KRT31 (keratin 31)
- FBXW4P1 (F-box and WD repeat domain containing 4 pseudogene 1)
- KLF9 (KLF transcription factor 9)
- ECHDC1 (ethylmalonyl-CoA decarboxylase 1)
- FRAT1 (FRAT regulator of Wnt signaling pathway 1)
- GPR25 (G protein-coupled receptor 25)
- INHBE (inhibin subunit beta E)
- BAG4 (BAG cochaperone 4)
- EIF2B3 (eukaryotic translation initiation factor 2B subunit gamma)
- SNTB2 (syntrophin beta 2)
- RECK (reversion inducing cysteine rich protein with kazal motifs)
- CNPY2 (canopy FGF signaling regulator 2)
- BMP7 (bone morphogenetic protein 7)
- AMBN (ameloblastin)
- DENR (density regulated re-initiation and release factor)
- GABRR2 (gamma-aminobutyric acid type A receptor subunit rho2)
- ARF4 (ARF GTPase 4)
- TUBB6 (tubulin beta 6 class V)
- AGGF1 (angiogenic factor with G-patch and FHA domains 1)
- STAT5B (signal transducer and activator of transcription 5B)
- AKR1A1 (aldo-keto reductase family 1 member A1)
- CDC14A (cell division cycle 14A)
- AASS (aminoadipate-semialdehyde synthase)
- MYDGF (myeloid derived growth factor)
- ANKRD27 (ankyrin repeat domain 27)
- RUVBL1 (RuvB like AAA ATPase 1)
- DNAAF2 (dynein axonemal assembly factor 2)
- PPP6R1 (protein phosphatase 6 regulatory subunit 1)
- CTTN (cortactin)
- AKIRIN2-AS1
- ANK2 (ankyrin 2)
- SNHG20 (small nucleolar RNA host gene 20)
- FBLN1 (fibulin 1)
- RPN1 (ribophorin I)
- PGRMC1 (progesterone receptor membrane component 1)
- OXCT1 (3-oxoacid CoA-transferase 1)
- ADK (adenosine kinase)
- EGFR (epidermal growth factor receptor)
- IQGAP1 (IQ motif containing GTPase activating protein 1)
- TSR3 (TSR3 ribosome maturation factor)
- USP6NL (USP6 N-terminal like)
- CLN3 (CLN3 lysosomal/endosomal transmembrane protein, battenin)
- DUSP3 (dual specificity phosphatase 3)
- CDH18 (cadherin 18)
- NGRN (neugrin, neurite outgrowth associated)
- COMT (catechol-O-methyltransferase)
- DRAM1 (DNA damage regulated autophagy modulator 1)
- PPP1R17 (protein phosphatase 1 regulatory subunit 17)
- COL5A1 (collagen type V alpha 1 chain)
- DDX3X (DEAD-box helicase 3 X-linked)
- CES3 (carboxylesterase 3)
- P4HTM (prolyl 4-hydroxylase, transmembrane)
- SPAG7 (sperm associated antigen 7)
- FERMT2 (FERM domain containing kindlin 2)
- DNMBP (dynamin binding protein)
- PSME2 (proteasome activator subunit 2)
- ENY2 (ENY2 transcription and export complex 2 subunit)
- ANO10 (anoctamin 10)
- LINC01565 (long independently transcribed non-coding RNA 1565)
- CD7 (CD7 molecule)
- ERC2-IT1 (ERC2 intronic transcript 1)
- GUCA2B (guanylate cyclase activator 2B)
- CHRNG (cholinergic receptor nicotinic gamma subunit)
- PRR5 (proline rich 5)
- ASB1 (ankyrin repeat and SOCS box containing 1)
- CDC42 (cell division cycle 42)
- SMNDC1 (survival motor neuron domain containing 1)
- LYRM1 (LYR motif containing 1)
- COPB2 (coat protein complex I subunit beta 2)
- ARHGEF40 (Rho guanine nucleotide exchange factor 40)
- CA4 (carbonic anhydrase 4)
- CREBBP (CREB binding lysine acetyltransferase)
- ASGR1 (asialoglycoprotein receptor 1)
- AMACR (alpha-methylacyl-CoA racemase)
- HDAC6 (histone deacetylase 6)
- CNOT4 (CCR4-NOT transcription complex subunit 4)
- PTPRA (protein tyrosine phosphatase receptor type A)
- IL13RA1 (interleukin 13 receptor subunit alpha 1)
- CACYBP (calcyclin binding protein)
- CD86 (CD86 molecule)
- ARHGEF12 (Rho guanine nucleotide exchange factor 12)
- NNT (nicotinamide nucleotide transhydrogenase)
- FH (fumarate hydratase)
- HROB (homologous recombination factor with OB-fold)
- HNRNPH2 (heterogeneous nuclear ribonucleoprotein H2)
- ERAP1 (endoplasmic reticulum aminopeptidase 1)
- IPO13 (importin 13)
- ARHGAP25 (Rho GTPase activating protein 25)
- ANAPC5 (anaphase promoting complex subunit 5)
- B3GALT1 (beta-1,3-galactosyltransferase 1)
- BET1 (Bet1 golgi vesicular membrane trafficking protein)
- BHLHE40 (basic helix-loop-helix family member e40)
- BCL2L1 (BCL2 like 1)
- NRAS (NRAS proto-oncogene, GTPase)
- CCL22 (C-C motif chemokine ligand 22)
- AURKA (aurora kinase A)
- MAPKAPK2 (MAPK activated protein kinase 2)
- EML3 (EMAP like 3)
- BMP3 (bone morphogenetic protein 3)
- EXO5 (exonuclease 5)
- GFPT1 (glutamine--fructose-6-phosphate transaminase 1)
- ACTR5 (actin related protein 5)
- DEGS1 (delta 4-desaturase, sphingolipid 1)
- MELK (maternal embryonic leucine zipper kinase)
- CAD (carbamoyl-phosphate synthetase 2, aspartate transcarbamylase, and dihydroorotase)
- COL4A6 (collagen type IV alpha 6 chain)
- AICDA (activation induced cytidine deaminase)
- STAT3 (signal transducer and activator of transcription 3)
- NUS1P3 (NUS1 pseudogene 3)
- FOXO4 (forkhead box O4)
- CHN2 (chimerin 2)
- ARHGAP35 (Rho GTPase activating protein 35)
- CACNB1 (calcium voltage-gated channel auxiliary subunit beta 1)
- CACNB2 (calcium voltage-gated channel auxiliary subunit beta 2)
- KIF14 (kinesin family member 14)
- ATP6V0A1 (ATPase H+ transporting V0 subunit a1)
- LRPAP1 (LDL receptor related protein associated protein 1)
- MTERF3 (mitochondrial transcription termination factor 3)
- PSMA7 (proteasome 20S subunit alpha 7)
